# Retinoic acid 444795 human GSE54464 sample 3139

Organism: Homo sapiens
Source: Enrichr library Drug Perturbations from GEO
Set type: genes differentially expressed after treatment with a drug or compound
Resource: http://www.ncbi.nlm.nih.gov/geo/

Up-regulated or higher (385):
STX12, IRS2, SPOCD1, RAET1L, ZFP36, SBDS, RC3H1, CBX4, ERRFI1, PIM1, NR4A1, EPHA2, TNFAIP3, HBG1, MIR1323, SLC20A1, CCL8, NR4A2, GRB7, CSMD2, TINAGL1, DOCK5, SGMS2, KRTAP21-2, HBEGF,
MAT2A, CCNL1, DUSP1, RHOBTB2, MFSD6L, IGFL1, KRT34, TP53INP2, CYSTM1, TMEM40, MIR614, PTGES, OSBP2, DAAM1, CSRNP1, GPCPD1, DSG1, CD55, FEM1C, PTPRH, KRT6B, EGR1, FST, CD59, HAS3,
TLNRD1, EDN2, FOSL2, ARID3B, RNF39, AVPI1, ADAMTS1, SNHG10, EDAR, GLI3, RNF10, TENT5A, TUFT1, TAGLN, RNF19B, KRTDAP, NAPG, KIAA0040, PSG9, SOX8, IL1B, TRAF4, MNT, PELI1, TPM1,
GJB4, F3, ZFP36L1, CPA4, C6orf15, MIDEAS, EGR2, CXCL8, KDM6B, FBN2, ITPKC, IBA57, FEM1B, FOS, SPOCK2, LIF, PACRG-AS1, CLDN1, EIF1, HERC3, KLF10, CCN2, SCNN1G, KRT80, ZNF217,
SPRING1, METRNL, IER2, ZSWIM4, CHMP1B, NT5C3A, C1orf116, OAT, GPR3, TRIM16, CASP9, PSG5, UAP1, TMEM88, DNAJB1, IL38, SCHIP1, TIMP3, CDKN2AIP, MEG3, ERO1A, CCN1, HMOX1, CPAP, DCUN1D3,
SULF1, TUBB2A, JUNB, TOB1, DUSP5, BAMBI, CAV1, ALDH1A3, TIPARP, PTGS2, ELF3, IRF1, PTHLH, EDN1, EIF2AK3, F2RL1, SPINK13, FERMT2, TTLL1, EGR4, GPRC5A, ULBP2, RELB, GCNT3, CYP26B1,
KRT6C, ULBP1, KRT16, ANKRD1, SLC25A25, CRCT1, SIAH2, RAB30, OSGIN2, LDLRAD4-AS1, KLF2, PRMT2IP, SLFN5, CEMIP2, CDK7, TNFRSF12A, PPP1R15A, LIPH, SPINK6, MED13, CLK1, MYC, NOS1AP, ITPRIP, KRT75,
COQ10B, LHFPL1, CLCF1, ZC3H12A, LCE3D, FAM110C, JUN, LETM2, TRIM31, SOX7, SMIM13, SLC20A2, FOSB, SOX9, RIOK3, NAMPT, C3orf52, USP37, LAMC2, SRF, LIPG, IDI1, HES1, RHPN2, MAP3K14,
LIMA1, B4GALT1, TIGAR, SSC4D, SPMAP1, GADD45A, HELZ2, PTGER4, TRIB2, IL7R, DUSP6, EMP1, BMP2, CAVIN2, TICAM1, DUSP16, HIVEP2, VMP1, MTM1, KRTAP3-2, INSL5, MIR221, GADD45B, MYADM, ARL15,
NTF3, ATF3, RCAN1, DSC2, TRA2A, CLDN4, ITGB8, LDLR, TGIF1, MAP3K9, MEF2D, ANKRD37, CXCR3, UGCG, PI3, SNRK, RIC1, KLHL29, TSC22D2, CCSER1, KRT16P2, BTG2, NCOA7, IRF2BPL, C11orf24,
SPRED2, CRY1, PROSER2, C1QA, NABP1, PLAAT2, PHLDA2, LOC646626, SAV1, S100P, CITED2, SERTAD1, DEFB103A, FBLIM1, CEACAM1, SMOX, RASD2, SGMS1, MFSD2A, IRF2BP2, UTP18, ADRB2, MAFF, NT5E, SOWAHC,
PLAC8, OVOL1, JAZF1, PHLDA1, MIR21, TGFA, ENTPD7, TXNRD1, MAP3K8, ELOVL1, E2F3, TMEM263, GLIPR1, DUSP8, RAPGEF3, TSPAN1, PLAU, SAMD4A, PRIM2, NFKBIA, BCL10, HSPA14, DENND3, SDE2, DCP1A,
CCL20, GABARAPL1, NUAK2, RASD1, NET1, SERPINB2, FOSL1, IER3, SSH1, MFAP5, DUSP2, ZNF367, USP36, FSTL1, MISO1, ARHGAP20, HOXD1, BIK, YRDC, SOCS3, MIDN, S100A3, WDR37, DDIT4, MCL1,
CXCR2, SLMAP, FUT1, PISD, ENDOD1, PALS2, GRAMD2B, GFOD1, ARL14, TBC1D2, EGR3, IL1A, ARC, RHOB, SDC4, PFKFB3, SPRR2D, KBTBD2, CDH5, LRATD2, JUND, IL1R2, CRIM1, MYLK, GDF15,
BDKRB2, JOSD1, IFFO2, CASK, THBS1, KPRP, IFFO1, PLAUR, RIMKLB, PMAIP1, LMCD1, KRT33B, RND3, BCL3, GBP1, CYP26A1, RP9P, SPRR2G, IL36G, CLDN23, TRIB1, STC2, CGA, HMOX2, ENC1,
KLF4, NRIP1, TIPIN, BHLHE40, CYSRT1, SIK1, PPTC7, PSD, KLF6, ETS2

Down-regulated or lower (215):
ABCB6, ACSF2, ADGRV1, ADI1, AHSG, AKNA, AKR1B15, AKR1C3, ALG1L1P, ALKBH4, ANXA2R, AP3M2, AP4M1, AP5S1, ARMC7, ARPC3, ARRDC3, B3GNT1, B4GALNT1, BBS12, BCDIN3D, BCL6, BOLA1, BORCS6, BPNT1,
BRD8, BRF2, C12orf76, C19orf25, C1orf74, CBX8, CCDC134, CCDC137, CCDC80, CCNF, CEBPA, CEL, CHRNB1, CHST14, CLCA4, CLK4, CMYA5, CPLX1, CPSF4, CREB3L4, CTSB, CUEDC1, CUTALP, CYP2R1, CYP4F12,
DBP, DEDD2, DEFB1, DENND2D, DLX3, DLX5, DNAAF19, DNAI3, DOLPP1, EBLN2, EFNA4, EHD3, ELMO3, EPN3, FADD, FAM110A, FAM217B, FAM241B, FBXO5, FCF1, FITM2, FKBPL, FLOT1, GINS4, GJA1,
GPANK1, GPC3, HAND1, HCP5, HES5, HES6, HIC2, HILPDA, HLA-DMB, HMSD, HOXA11, HOXA13, HOXB5, HOXB8, HPGD, HPS6, HSPA1L, HYLS1, ID2, INKA1, IRX5, ISL1, ISL2, KAZALD1, KCNH4,
KCTD21, KDF1, KRT85, LCN2, LIAT1, LMOD3, LOC100128288, LOC148413, LOX, MAFB, MAL, MAMSTR, MAP4K1, MARCHF9, METTL6, MIR205, MRPS25, MT1F, MTFR1L, MTRFR, MXD4, MYLIP, NAPB, NKX3-2, NLRX1,
NUP43, PARP10, PARS2, PHF13, PHF23, PLEKHG6, PLLP, PNKP, PPARGC1A, PPP1R3D, PRADC1, PRR15L, PSRC1, PWWP2A, RAB26, RAB6B, RAC3, RNF112, RNF40, RPUSD2, RTL10, S1PR5, SAC3D1, SALL2, SDHAP2,
SERPINF2, SHLD1, SIRT4, SIX2, SKIDA1, SLC1A3, SLC29A2, SNCAIP, SNHG7, SNORA12, SNORA3A, SNORA79, SNORD36C, SOX2, SOX21, SPSB2, STON1, STX1A, SUZ12, TC2N, TELO2, TIGD5, TRIM51, TRIM65, TRMT2B,
TWIST1, UCK1, USF1, VPS39, VTRNA2-1, ZBED8, ZBTB11-AS1, ZBTB14, ZBTB17, ZC3H10, ZIC2, ZKSCAN4, ZNF184, ZNF20, ZNF205, ZNF211, ZNF212, ZNF232, ZNF25, ZNF319, ZNF324B, ZNF343, ZNF385A, ZNF416, ZNF436,
ZNF500, ZNF564, ZNF616, ZNF628, ZNF668, ZNF680, ZNF684, ZNF692, ZNF696, ZNF697, ZNF761, ZNF768, ZNF775, ZNF792, ZSCAN31

Study: GSE54464
